Gene list: K562 SIRTINOL 10UM 24H
Species: Homo sapiens
Database: Enrichr library Sciplex Drug Perturbation Signatures 2025
Set type: genes differentially expressed after treatment with a drug or compound
Resource: https://jaspar.elixir.no/

Up-regulated or higher (497):
SERPINB6 SHLD2 BOD1L1 EZR GNAQ TRIM56 WARS1 RIOK3 MCL1 SMARCC1 CDK5RAP2 PAPOLA EIF3A FRYL CARD8 SIL1 PARD3B THOC2 PSMD5 LYRM4 ESYT1 TPR SLC38A2 TAF1 GTF2H3
SLC1A5 PBRM1 ANKRD26 TLN1 EP300 MPRIP CMIP FBXL13 RPLP0 MORF4L1 ACTR3C VEGFA H4C8 ACYP2 CHD4 SECISBP2 CTSH MAP1B SFTPA2 ZMPSTE24 RAD51B RPS12 SCD RPL3 FOXJ3
IRF2BPL TAX1BP1 ITGB3BP GABRG3 DDIT4 ATAD1 MFSD12 AARS1 SLC2A3 USP20 STXBP5 CMBL HSPA5 HNRNPUL2 XRCC5 SMARCA2 ALG13 ZKSCAN1 MARK3 SPTBN1 MSH3 HOOK2 DAPK1 RPS18 DIAPH1
ATF6 GPAT3 SLA2 POTEF ZNF260 SMYD3 ZNF83 ORAI2 TUBA1B MTHFR CHPF ISYNA1 ATP5MF METTL16 TASOR2 MUSK BSG ITGA5 KDM4B CHD9 CD164 TUBB DDX56 CAPZB CHLSN
EDARADD GFPT1 NIPSNAP2 ARID3A URI1 RBM28 RPL13A YARS1 IQGAP2 CALR SLC24A1 FBXL17 SUMF1 XPO7 SCCPDH CREM CCND1 PPM1G BCCIP OLA1 MPG PLCL1 EXOC6B NAMPT KDM1B
TNPO3 PHF19 TRIP12 FOXO3 NCOA3 UBN2 ZMYND8 KDM5B MTHFD1L OAZ1 UBR4 KATNBL1 LTAP1 KIAA0319L ABHD17B PTGES2 ANK3 BAZ1B SWI5 FLNC AFF4 RPS9 SNX3 ATF5 ZFAND3
PPM1E FXYD5 BLM BRD4 CUX1 LTBP4 KAT6A GATA2 TK1 RPS6KC1 STT3B LPIN1 ATG5 CDR2 NUP98 MACF1 MCM6 COPB2 PRKN GATAD1 RHOG TLK1 GULP1 SOS1 FBXO11
SRGN TMEM154 RPL32 VDAC2 LAMP2 TTC28 NIPBL AFDN RSF1 APLP2 TMX4 ISG20L2 RCOR1 ANKIB1 HIC2 ECE1 EYA3 NEDD4 ELAVL1 SIRAL2 IQGAP1 PGGT1B RPL6 N4BP2 TPM4
CLIC1 CBX5 MAML2 TWF2 TUT4 RUNX1 KMT2C FNDC3B KMT2A UFD1 VPS13C RABEP2 ACD ACTG1 LASP1 MAPK1 TGOLN2 TGFB1 BRAF INTS4 NOA1 COLGALT2 TMEM222 TGFBR1 CNST
CREB1 CMPK1 PIK3R1 POLR2A UVRAG BRCA1 IPO9 EPRS1 FLNB MKI67 BICD1 MRPL40 SEC63 GGA1 PHPT1 SOS2 RLF ARID1A SEC16A CCDC18 LIN28B CANX RNGTT LARP4B SLC39A10
ANAPC16 CLTC HIBCH PCM1 INSIG1 MAP4K3 PLEKHA5 MYO9B UBQLN1 RBM41 YIF1B ATP2A3 ENSA SEL1L3 NMU PSMB5 PRRC2C NR3C1 SLC31A1 H3-3B CAAP1 TMEM263 SKAP2 FNBP1 MAN1A2
TOP2A YWHAE CDC42BPA LARS1 AGTRAP CDKAL1 NQO2 SDF4 TPM3 SCN9A NEB WDR43 CHST11 CEP89 RPS2 TXNDC12 ZNF121 SERINC1 IGF2BP3 MBTD1 KIF5B ADAR DMD ADGRB3 UPF2
TXNRD1 RPL23A ANP32A NUP133 SDC3 LOXL2 ARHGEF2 FCHSD2 RHBDD1 MBOAT1 TMBIM6 MDK RPS6 CA12 SETD2 KATNIP ARHGEF3 RPL12 CCNT1 GRB10 LRPPRC AIG1 STXBP4 RPS5 CBFB
ATP6AP1 NHERF1 PKM PLAGL1 RPL15 SESN2 SLC7A5 SNRNP200 ACVR1 YDJC HECTD1 SRSF11 PTPN7 SLC1A4 SOX6 CEP85L EEF2 MBTPS1 GAPDH UBA52 NUP153 TPX2 STK24 RAB3GAP2 HERC4
BCAS3 CDC42BPB PI4KA BLTP3A MCM8 NUCKS1 EXOC4 HEATR1 RPL5 RPL18A PRKDC USP3 ADD1 PPP1R9B FAM234A RBM15 SMARCC2 FLNA HLCS UBE2B RPS23 RPL35 SRRM2 ERV3-1 PRR16
DIP2B PABPC1 SMURF2 RPN2 UBXN4 EDF1 P2RX1 OSTM1 CENPF PSMA7 DOCK11 ENO1 WDR25 IL13RA1 HPCAL1 NBAS ZNRF1 SARS2 ARHGAP24 PPP2CB IRF2BP2 ZNF397 NUCB2 SMG6 EMC3
PTBP3 JAK1 COMT SSBP1 PLEC EXPH5 LATS1 TRAK2 CREBBP SNX6 TMED10 PKN2 CAMTA1 BRD10 BID SAP130 RPL37 USP33 NEBL VPS13B MYH9 TMOD3 MAPRE2 DNPEP TRPS1
DUS1L HS3ST3A1 VIM TAC4 ACSM3 LDHA NOP53 MYADM UBR3 AKT2 RAD51C NIBAN1 PHACTR2 CEP250 ANGPT1 KIF4A SLC38A1 STX8 UIMC1 TULP4 PLEKHA2 KRT8 CLIC4 ZNF644 DOCK2
PUS10 ZNF655 CERS6 RAB10 ATP5F1B ST3GAL2 OSBPL9 NFE2L2 STRN PAFAH1B2 SLC7A11 AKAP9 ZNF804A FDFT1 HNRNPU CDCP1 PGRMC1 ANP32B LONP1 CSDE1 BICRAL CAVIN1 SRSF4 BCAT1 EPB41L2
SLC33A1 PHGDH YWHAZ RTN4 MGAT5 EMP3 MMAB CLIP1 STK10 SSH1 LMNA SCAF11 HEPH DGCR2 HIPK2 TIMM50 DCAF5 DSG2 LOC112694756 CNOT4 GAB2 DLGAP4

Down-regulated or lower (499):
ABCB9 ABHD2 ABL1 ACBD6 ACLY ACOT7 ACSL4 ADAMTS14 ADAMTS3 ADGRV1 AFF1 AFMID AGAP1 AGAP3 AGPAT4 AGPAT5 AK1 AK4 ANAPC5 ANK1 ANKRD17 ANO10 AP1G1 AP2A1 AP3M1
APTX ARHGAP11B ARHGAP6 ARL15 ARL8B ATAD2B ATF7IP2 ATP11A ATP13A3 ATP2C1 ATP6V0E1 ATRX ATXN2 B2M BAZ1A BCR BIRC6 BMP2K BPTF BRD9 BRIP1 BTRC CAMKMT CAPZA1 CATSPERB
CCDC137 CCDC88A CCNY CCSER2 CD2AP CD46 CDC14A CDC25C CDC27 CDC42SE2 CELF1 CENPC CENPP CENPU CFAP97 CHCHD3 CHD6 CHD8 CHPT1 CLIP2 CMC1 CMTM4 CNKSR3 CNOT1 CNOT10
CNOT9 COASY COMMD10 CPED1 CPT1A CR1L CRADD CRLF3 CSTF3 CTBP2 CYBRD1 CYTH3 DARS1 DBF4 DCAF7 DDX1 DDX17 DDX46 DEAF1 DHX15 DHX9 DLGAP3 DNAH14 DNAJC5 DNAJC6
DNMT1 DOCK8 DOT1L DYNC1H1 DYRK1A ECPAS EGLN1 EHBP1 EHMT1 EIF2B3 EIF2S3 EIF3E ELOVL6 ELP4 ELP6 ENKUR ENOX2 EPB41 EPS15L1 ESD ESRRA EXO1 FAF1 FAM135A FAM13A
FAM168A FAM222B FANCA FANCC FANCL FBXL2 FBXO17 FBXW7 FDPS FER FGF13 FHIT FKBP5 FNIP2 FOXN2 GAK GAPVD1 GATAD2A GDNF GDPD1 GFOD1 GIGYF2 GIPC1 GLUL GLYR1
GNA13 GOLGA4 GPATCH8 GPBP1L1 GPC5 GPHN GPHRA GPR137 GSE1 GTPBP10 GTSF1 GYS1 H2AC6 H2BC15 HBE1 HBG2 HDAC2 HDAC7 HECTD4 HIP1 HIRA HMGCR HNRNPM HNRNPR HS2ST1
HSP90AA1 HSPA9 HSPD1 HYCC1 ICA1 IGF1R IGF2BP2 ILRUN IMMP1L IMMP2L IMMT IPO7 ITGB1 JAK2 JARID2 JMJD1C KANSL1 KDM2B KDM3B KDM5C KDM6A KHDRBS1 KIAA1328 KIAA1958 KIF18B
KIF2A KLHDC10 KLHL24 KLHL8 KPNA6 KPNB1 LARP1 LARP4 LMBR1 LRBA LRCH3 LRIG1 LRP8 LTBP1 LUC7L3 LYN MACC1 MACROD1 MAN1A1 MANBA MAP3K4 MAP3K7 MAP4K5 MAPK8 MAPKBP1
MARCHF3 MAST2 MBNL1 MBOAT2 MDM2 MED12 MED13 MED15 MEIOB METAP1D MIPOL1 MKLN1 MLLT10 MPP2 MPZL1 MRTFA MTCH2 MTCL2 MTFR1 MTOR MVD MYB MYH10 MYO16 MYO18B
MYO19 MYO1D MYO3B MZT2A NAT10 NBEAL1 NCAM2 NCKAP1 NCOR2 NDC1 NDFIP1 NF1 NF2 NFATC3 NFIA NFKB1 NGLY1 NKTR NOP58 NOSIP NPM1 NPRL3 NR2C2 NR6A1 NRDC
NRF1 NSD3 NSMCE2 NT5C3A NUFIP2 NUP155 NUP160 NUP210 NUP58 NVL OGDH OSBPL6 OXR1 PAICS PARVB PCDH9 PDE8A PDIA3 PDIA6 PDLIM5 PEAK1 PELI1 PES1 PGRMC2 PHC3
PHF3 PHLPP1 PIAS1 PIAS2 PICALM PIK3C3 PITRM1 PKIB PLOD1 PMEPA1 PNPT1 POLA1 POLE2 POT1 POU2F1 PPARGC1B PPP1R12A PPP2R2D PPP2R5A PPP3CB PPP6R2 PPP6R3 PRC1 PRKCA PRKCB
PRMT5 PRPF31 PRPF40A PTCD3 PTH2R PTK2B PUS7 QRSL1 RABEP1 RABGAP1L RALGAPA1 RALY RANBP9 RASA2 RASSF3 RBM39 RC3H1 RELN REPS1 RERE REV3L RHOT1 RIPOR3 RNF10 RNF111
RNF168 RNF216 RO60 RORA RPAP2 RPL7L1 RPS6KA3 RRM1 RRP1B RUFY2 RUVBL2 S100PBP SAMD4A SAMSN1 SAV1 SBF2 SBNO1 SCAF4 SCAI SCFD2 SCLT1 SDAD1 SEC24D SEC31A SERF2
SERGEF SERPINA2 SFPQ SHOC2 SIK3 SIMC1 SINHCAF SLC10A7 SLC25A33 SLC25A37 SLC29A2 SLC35E2B SLC37A3 SLC38A9 SLC6A6 SLCO2B1 SMAP2 SMARCA4 SMG1 SNX1 SNX9 SPIRE1 SPRED2 SPTB SQLE
SRBD1 SREBF2 SREK1 SRP72 SRPK1 SSBP3 SSH2 ST8SIA6 STAMBP STAT5A STAU1 STIL STK11 SUGP2 SUZ12 TAF3 TAOK1 TAOK3 TASP1 TBC1D14 TBCK TBL1XR1 TCF12 TENT2 TESC
TET1 TET3 TEX2 TFDP2 THUMPD2 TIAM2 TIMM17A TJP1 TJP2 TMCC1 TMED3 TMEM116 TMEM135 TMEM50A TMOD1 TNKS TNPO2 TNRC6B TOR1AIP2 TRAK1 TRAPPC8 TRIM24 TRIM5 TRPC4AP TRPM7
TSC22D2 TTC17 TUBA1C UBAC1 UBE2G1 UBE2L3 UBE2R2 UBE3A UBE3C UBL4A UPF3A UQCRC1 USP32 USP47 USP8 UTP18 UTP20 VDAC1 VIRMA VWA8 VWDE WAPL WDR26 WDR59 WDR7
WNT5B WRN WWC2 WWP2 XRRA1 XYLB ZBTB44 ZC3HAV1 ZCCHC7 ZDHHC14 ZDHHC17 ZEB2 ZFPM2 ZNF148 ZNF207 ZNF292 ZNF318 ZNF367 ZNF518A ZNF609 ZNF787 ZRANB2 ZSCAN5A ZZZ3
